# LIVF001-023

Organism: Homo sapiens
Source: Harmonizome dataset LINCS L1000 CMAP Chemical Perturbation Consensus Signatures
Set type: small molecule perturbation
Association: gene-small molecule associations by differential expression of gene following small molecule perturbation
Measurement: gene expression by L1000 assay

Increased expression (271):
NUDT9, TLR4, AXIN1, RAB11FIP2, CASP7, GNA15, USP6NL, PARP2, PCP4, GTPBP4, ADAM9, SGCB, CR1, NR1H3, ZBED2, MICALL1, RALGDS, LSM5, DRD2, APOL6, RAB20, ARAP2, CCND2, SLC39A1, CYBB,
ADA, PPP3CA, FPR2, SLBP, IL10, SMTN, SELENOP, ATOX1, MS4A1, SEC61G, STAG1, DHRS2, TAF1D, GK3, WBP4, CXCL13, DSE, ATF3, DES, PLA2G2D, LAIR1, MAP3K8, ENTREP3, BCL6, WAC,
COX17, PRKCB, ITGAV, RBM47, MSRB2, WDFY3, TGIF1, WNT6, AKR7A3, PCNA, FOSL2, CXCL10, SMCO4, LPP, OPTN, ATP6V1D, IL1A, SLC38A7, FKBP10, PAWR, TMEM134, GGPS1, HACD1, SASH3, EMX2,
GPR87, ARHGAP12, GAS7, QDPR, CD151, SORBS1, SMCP, MST1, ARHGAP26, CXCL9, PLCB1, ATP13A3, NPTN, TMPRSS11D, AMFR, PSMB10, CXCL11, RAB28, TP53TG1, ZNF432, PLA2G4A, AKAP3, SVIL, HEMK1, GABRA2,
TRAPPC9, PARD3, GRAMD1B, THOC7, ANXA3, LILRB4, PRUNE2, ABI1, SLC35E1, GOLM1, SCARB2, IGFBP2, BEAN1, TMPRSS2, PRPF18, CKS2, ADGRE1, ZDHHC3, FBXO46, ALDH1A3, TXNRD3, SFSWAP, CCR1, RAB32, BLNK,
TARP, P3H4, HGFAC, RUFY3, TFDP2, PDIA3, CRYBG2, PSMB9, CYFIP1, LSM7, SLC7A1, YAP1, NCKAP1L, TRAF3, COA3, TNFRSF9, HSD17B1, SCEL, PGM5, VILL, SHTN1, MPP1, PRSS22, RUBCNL, PCCA,
GDF15, DHCR24, MROH7, CTSH, EDRF1, LILRB2, ITCH, PCNX1, RNF128, LIN7A, ZNF177, PTAFR, SETBP1, AIP, SOX5, SOHLH2, TMEM51, RNF121, GBA1LP, PTGDR, CEBPE, MCMBP, TNFSF13, NMT2, MYL12B,
BATF, CHIT1, HNRNPA3, MOK, OSBPL11, HNRNPA2B1, NSUN3, CSRP1, ELF3, PDZD8, PFKFB3, TEX264, ZFYVE16, STK3, SIL1, ACTN1, ASPH, IL15RA, CUL9, IL33, PLEKHG3, TBC1D9, SCN9A, SLC39A2, MEA1,
LINC01260, PLAUR, TGFA, GM2A, GEMIN4, ACACA, PANX1, ELP5, MTHFD2L, NECTIN2, CSF3R, CYP1A1, MED27, TAP1, TAOK3, HOXD13, TMEM135, CYFIP2, AIF1, CPD, PFDN6, AARSD1, ME3, FKBP2, GSS,
ANO3, MALT1, NEK7, CHRDL1, SCAPER, CTDSPL, NKIRAS2, TGFB2, KLHL12, PITRM1, INPP5A, FMOD, ITGA7, SCNN1A, SLC2A4, UGDH, HMGXB4, DBN1, B4GALT1, VAMP5, RNPEP, GTF3C5, UBA6, ACYP1, PPP2R3B,
E2F2, PHLDA2, C1orf116, ENAH, NADK, PPP2R2A, MAGEC2, PLAG1, MINDY3, RPS6KA3, TMEM80, RGS12, DVL2, GBP1, SGPL1, GLRX2, NCBP2, HNRNPH3, GABPA, FFAR2, PIK3R5

Decreased expression (315):
OXA1L, HSPA8, THAP11, TCTN1, C5, PTDSS1, PFKL, DPH5, MIR600HG, EIF3K, CD207, DEDD, CEACAM21, DNAI2, IFNAR1, GFI1B, IGBP1, SLC25A6, UQCRC2, UQCRB, ZMYM6, MRPS27, TESPA1, P2RY10, BCL2L11,
OLFM1, SPIN2A, IFT22, PNMA8A, PRMT5, FSD1, NCAN, SSR2, ACAD10, HERC2P3, APEX1, ERGIC3, FASTKD5, ANOS1, LOC283683, CDKN2C, GATD3, NDUFS2, COL18A1, DHX40, IMMT, UBAC1, SLC26A4, RPL8, RIBC2,
C1orf56, IFT81, SLC5A4, B3GALNT1, GBA3, BRD3OS, CLDN10, MYH7B, C11orf16, SCGB2A1, SIRT7, PSMB5, TFR2, DNMT3A, IGFBP7, PCMTD2, ARMC9, RIPPLY3, GTF2A1, FGF4, CLDN5, ADCY9, ENPP1, OR12D2, CCR6,
HOXA4, UFC1, EIF3E, VRK3, DRC8, SLC25A5, WDR45B, MAP7, BRINP1, FMO1, EIF3D, GALC, ZNF224, ZFAND1, UTS2, REPIN1, MFNG, HTR1F, EPS8L1, ABHD6, CD40, ADD2, CFAP44, RELN, EIF3G,
LAPTM4B, MEF2C, MTR, PRKAR2B, PKLR, ZNF286A, PAMR1, EFHC2, DNAJB6, MRPS18C, ZNF264, HIPK1, RAG2, RABIF, RPL13P5, SRPRA, ELOVL5, GINS4, RFTN1, H2AC6, OR1F2P, SLC35E2B, ITGA2B, PCDHGA10, EPB41L5,
ILF2, ZSCAN5A, SLC25A30, OR1A1, ZNF155, DNAAF11, APBA2, TSHZ2, DNAI1, SNCAIP, MTHFSD, THG1L, CAMLG, FXR1, CCR3, NFE2L2, MMRN1, GYG2, SLC35D1, EIF3F, HEY1, POU5F1B, ATG16L1, CA4, ASB8,
LRRC31, VAX2, PODXL, AOC4P, MTRF1L, MCCC1, QTMAN, CHPF2, PKD1L1-AS1, HABP2, TBCC, BTD, RRAD, HK1, CBR3, CACNA1G, KCNH2, DOLPP1, PKD2L2, ATP5PO, ATP2B2, SLC10A2, LRP2, GOLGA8H, METAP2,
WDR55, RB1, PPM1E, CRISP3, ARMCX4, PIERCE1, DNMT3B, EIF3M, TRMT9B, MUC5B, PLPPR4, IRX4, MEST, QRICH1, TOMM20, SEC11A, JHY, ESR2, ACKR5, SLC28A2, TUBA4B, STAU1, GPR176, SUMO3, SLCO5A1,
OR7A5, CENPBD2P, GPRASP3, RNF220, RAD54B, RTCA, TSR2, MIR124-1HG, UQCRFS1, LRRC75B, RPL7, MRPS2, CEP295, OR2B6, IRF2BP1, NIPSNAP3B, RAB3IL1, SYNGR1, ATP11A, PTCD2, FAM124B, HOXD1, CS, CD302, ETV3,
FAM222B, LIN28A, CD83, VPS11, TEX261, DAXX, INA, GPX4, ATP5F1A, LUZP2, SPA17, ZNF154, RPL12, COX5A, ISOC1, ZNF174, RANBP17, MIA3, ARID3B, TUBA1B, NHERF2, H2BC5, CHMP7, CDH11, CFAP74,
DIDO1, XRCC4, USP10, DGKE, TATDN2, ATP6V0A2, NSG2, KEL, RDH14, SAMHD1, EMC3, HUNK, DNAH7, BDNF, POLH, MBD5, CDK9, MNS1, UBE2G2, H2BC9, ABCF2, NPY6RP, SCAMP5, RASSF8, PYGO1,
ZNF423, SLC66A1, HLA-DQB2, ELP3, LETMD1, KLF1, DLK1, C5AR2, RARS1, PROM1, GYPE, P2RX4, CLSTN2, NEUROD6, MADCAM1, DZANK1, ARHGAP45, MKRN3, GJA4, SPART, ZMYND10, GBX1, PTEN, TBR1, LRRC47,
SOX3, PRAMEF11, UNC119, AKIRIN1, BICD1, WDHD1, TRAF3IP3, ADNP2, TBX6, HTR1E, ICAM2, OGFRL1, RBMX, LYPD3, PCBP2
